# Epirubicin (hydrochloride)_SW 900

Organism: Homo sapiens
Source: Harmonizome dataset Tahoe Therapeutics Tahoe 100M Perturbation Atlas
Set type: drug perturbation
Association: gene-drug perturbation associations by differential expression of gene following drug perturbation
Measurement: gene expression by RNA-seq

Epirubicin (hydrochloride) perturbation in SW 900 cell line (Tahoe Therapeutics)

Increased expression (100):
NPM1 TXNIP FTH1 MKI67 RPS6 PRRC2C CENPF RPS12 RPS2 TPI1 NAP1L1 RACK1 PGAM4 RPL37A GAPDH EIF1 ETV6 OGA EEF1A1 RPL26 CALM2 BNIP3 H1-0 PNN RPS19
PCLO FLNA RPS3 STC2 BHLHE40 TNIP1 HDGF SRRM2 RPS29 POLR2A LUC7L3 EEF2 NFE2L1 SFTPA2 ZC3H12C TXNRD1 RPL31 HNRNPH1 RPL4 HSPA8 PPP1R15A SMAD3 RPS17 ACADVL FAM13A
TIAL1 RPL32 EIF4H ANKZF1 ERRFI1 RPS8 RPS27 ASPM FOSL2 CDC42EP3 RPL18 ARID1A KTN1 SLC38A1 HADHA BAZ2A RPL36 CTNNA1 DCAF7 TLN1 PPIG RPL28 RAB8B CEP152 WDR43
FNBP1 IWS1 CAB39 CREBRF TOP2A PRELID1 HMGB2 CIRSR NOP58 RPL13A YBX3 BCLAF1 PARP4 WBP11 TMA7 RPL12 E2F7 BUB3 RPL37 SLC6A6 TPR LMTK2 BRD4 PNISR HSP90AB1

Decreased expression (100):
FN1, PTGS2, NRG1, HSP90B1, GBE1, P4HB, ASPH, ERO1A, CANX, NDRG1, HMGA2, RBPJ, ITGA1, CYP1B1, ITGA2, GLIS3, GRB10, YWHAZ, VCL, PLOD2, PLIN2, ATP2B1, ZFP36L1, POTEF, RABGEF1,
PHLDA1, SYT1, GPC6, SPDYA, HILPDA, GFPT1, BIRC6, LIMCH1, APLP2, CALU, CD55, DCBLD2, CXCL8, USP34, VEGFA, PGK1, SOD2, COPA, INTS6, PDIA3, AEBP2, ITGB1, RAI14, ACTG1, PDE4D,
HSPA5, KLHL5, IGFBP3, FNDC3B, ACTN4, HNRNPA2B1, CDH11, ZSWIM6, SPAG9, TANC2, SEC31A, TPM4, PLCB1, TMSB4X, FTL, TM9SF3, GNB1, S100A6, RASSF8, TBL1XR1, KMT2E, NRP1, ZBTB20, ITGA3, SCD,
LOC102724023, PTK2, OSMR, MRPS6, HPCAL1, DUSP6, RAB31, TMEM156, ARIH1, FOSL1, HMGA1, IER3, BSG, PALLD, APBB2, ACTR3, PTPN14, SLC2A3, HIPK2, TSC22D1, NTN4, PTPN12, PDLIM5, NHS, PELO
